PHLPP1
Homo sapiens, CM4AI KOLF21J CRISPRi Gene Perturbation Atlas, Harmonizome

Up-regulated genes (295):
RASA4, ZC3H11B, PCDHB9, ARMH2, TSKS, NOTCH2NLR, LHX2, TBC1D26, GOLGA8T, TAS2R60, MUC17, ALOX15, LRRC38, FAM47A, EGR2, FAM221B, PSAPL1, ARMCX5-GPRASP2, TDRD10, KCNH4, CLEC4D, CALHM5, FOXO3, PPP1R12B, CTSS,
RERGL, PAX6, DTNBP1, ROBO4, PRICKLE4, DLK1, GPR78, SLC36A2, NPAS4, NIPA1, C8orf48, MAP4K4, LMNTD1, OPRK1, F11, COL12A1, CNTF, ZNF404, SPATA9, MEIKIN, GJB1, SLCO2B1, GAL3ST2, RIBC2, PIK3CG,
SH2D6, SPATA4, COPZ2, RHOXF2B, GALNT9, EDN3, RAG2, PRSS53, IL36G, CFAP54, CCL24, KLF5, COXFA4L2, WDR64, AMIGO3, SSC4D, OLR1, CRYGB, VTI1A, C8orf74, ELAVL4, FAM133A, BHLHE40, PSMD4, ZAR1L,
FRMPD1, DUOX2, POU3F1, TEX101, DDIT3, GPR6, TNFSF4, IQANK1, NYX, OTOF, CIROZ, C1orf54, DNASE1, RNASE6, DAO, SLC22A6, GFRA3, SPHKAP, ACSBG2, PIGT, PHOX2A, FAM216B, CD79A, ABCB4, CNGB3,
KCNN4, GNLY, HTR4, PLA2G5, ANKRD2, ZNF391, LILRB3, AMPH, CYB5R5, CIMAP1B, MYO1A, NUTM2D, LOC124900192, VIT, IRX4, PRSS33, FAM131C, AGR2, DRD1, GH2, FOLR3, ANKRD20A1, PPP1R27, IL31RA, PVRIG,
C11orf87, NPAP1, MFNG, ADGRE3, MUC7, CBLIF, PPP1R8, SLC1A1, RASAL2, SP100, PRR35, SLC39A12, R3HDML, SPINK14, ZNF442, HNF4A, MCOLN1, PCSK6, DNAAF1, ATP6V0D2, MPL, SLC22A11, SCMH1, OPTC, TEX19,
LRRC14B, USH1C, NPHS2, SMIM13, P2RY8, SEPTIN12, SLC32A1, SLC25A31, CATIP, ISM2, GATA1, SLX1A, VWA3B, PRRX2, CYS1, GJB3, SMN1, NOS1AP, NIM1K, LMNTD2, NPIPA2, PCDHB13, GBX2, BSG, CCDC83,
ACTL8, MCCC1, SDSL, ARF5, SPRED2, DCAF4L1, RDH10, FIMP1, TTLL2, ACE2, DEFB1, TACR2, C17orf107, SLC23A3, CDC42EP2, ACP5, RNF144B, TMEM100, GYPE, F2RL3, PIWIL4, RPA4, ANKRD30B, RHCG, CXorf65,
IK, CLDN16, C9orf72, GABRR3, MEPE, PDE6C, SACK1A, RABGAP1L, TMEM176A, SLC2A5, SLC25A5, MYO16, AKR1D1, SPAG6, TMPRSS11A, NSG2, TBC1D3I, PC, TMEM215, CDHR5, RWDD1, ZNF785, MGAT4C, CFAP107, USP17L2,
DLX4, PPP1R11, VN1R2, PLA2G3, ALCAM, CSTL1, ZFP36L1, ANGPTL3, SOWAHB, CDK9, ZDHHC16, SLITRK4, BSPRY, CYP4F22, TMPPE, GAD2, TMEM156, ANXA1, NELL1, KRT8, RPS6KA5, ELFN2, CYB561, MYH7B, GPR68,
NPFF, CCDC27, LITAFD, SOAT2, MUSTN1, SGMS1, TNFRSF6B, CYP3A4, TEX29, IMPG1, SPDEF, LOC107986837, NBR1, KRT86, NUDT17, CHCT1, ITK, ZBTB10, OR2A1, UPK3B, PCDHGB7, ALDH3A1, GJB5, FOLR1, LY6G5C,
AMPD1, CRHBP, PHACTR3, DNAH12, SLC16A8, AHSG, FGF6, CCNA1, KAT8, DRC1, ABO, KLK7, TMEM71, CPED1, SYTL4, PRSS57, MZT1, PCDHB10, CYP3A43, MXRA5
